Tecs Loss-Of-Function Gain-Of-Function Mutants GSE100314 1
Mus musculus, Enrichr library RNAseq Automatic GEO Signatures Mouse

Study: GSE100314
Set type: genes differentially expressed between conditions of a GEO RNA-seq study

Up-regulated or higher (250):
Ptprk, Tmem79, Gm15197, Trip10, Pcif1, Cyp26c1, Copg2, Pkhd1l1, Igtp, Thrb, Asph, Plekha1, Brap, Inpp5a, Abcb9, Sirt3, Cda, Ccdc134, Tab1, Xlr4c, Slx4ip, Flii, Irs1, Mtap, Dlgap4,
GM42688, Hs1bp3, H2bc8, Herc6, Gspt2, Astn2, Traf2, Lrrc32, Dyrk2, Rgn, Ipo7, Kitl, Naaladl2, Gm10941, Nap1l3, Znfx1, Pithd1, Kpna1, Sp1, Zfp235, Cthrc1, Hinfp, Trmo, Fgfbp3, H1f2,
Gm5564, Tpst1, 2810039B14Rik, Nphp1, Hmg20a, Dlk2, Stab1, Vasp, Rhox4b, Zfp1002, Haspin, Amigo2, Gtpbp10, Nicn1, Muc17, Atp13a2, Slc33a2, Mns1, Epn2, Rhox2a, Utp15, Rad51c, Rffl, Nfe2l3, Scd1,
Zcwpw1, Ldoc1, 2700049A03Rik, Hace1, Gpx6, Hoga1, Mkrn1, Nop9, Fkbp9, Dach2, Gpha2, Il13ra1, Kif28, Erap1, Rad50, Sesn1, Rnf170, Lmntd2, Asb13, Dbf4, Ascl2, Plcg2, Spsb2, Oas1c, Arl2,
Ska2, Ankrd35, BC029722, Ca14, Serpini1, Rundc3b, Nim1k, Tigd5, Sgo1, Lrrc3b, Dnah2, Slf1, Noa1, Ctbp1, Kif24, Ppat, Poc1b, Nrip3, Tmem80, Klhl18, Ttc21b, Tll2, Slc4a3, Dact2, Numbl,
Odad1, Casz1, Hexim2, Gatb, Cc2d2a, Nxf2, Senp8, Sec14l4, Bard1, Clic5, Mtbp, Rex2, Gpr137b, Rpusd1, Cpap, Zfp513, Zfp354c, Mei4, Zfp593os, Cx3cl1, Kcnip4, Gla, Homez, Mrrf, Nat8f4,
Sox13, Zfp119b, Kcnmb2, Zfp110, Aspm, Tnik, Polrmt, Mgmt, Kat8, Ttll13, H2ac11, Tpgs2, Mbd3, Mavs, Dcaf12l2, Myo1c, Cdc42ep4, Dnaaf4, Klhl20, Gm14756, Zfp451, Slc6a9, Asah2, Igfbp2, Hspb6,
Amz2, Dipk1a, Cisd3, Kctd5, Slc46a1, Zfp667, Dnd1, Lefty1, Odad4, AI464131, Saxo6, Gm14391, Acsl3, Liph, Inppl1, Wdr20, Hey2, Pofut2, Sh2d4b, Rap2a, Grb14, Exoc3l4, Pamr1, Rhox4a2, Phyhipl,
H4c9, Akap6, Gm7701, Glud1, Srm, Nrcam, Efhc1, Ptpn14, Sulf2, Siral2, Rabepk, Kansl1, Zfp574, Sncg, 5330438D12Rik, Qtrt1, Mccc1, Nhlrc3, Atpaf1, Ly75, Gm28042, Ctnna3, Trim26, Tlcd1, Rhbdd1,
1700020L24Rik, Klhl22, Nat8f1, Gng11, Ak7, Vps37b, Catsperz, Ednra, Ephx2, Hsf5, Ap1g2, Efl1, Nkain4, Megf9, Cfap206, Gbp4, Katnal2, Snap29, St3gal6, Cbs, Zfp146, Mcub, H3c8, Nampt, Dnajc13

Down-regulated or lower (250):
Abca7, Adamtsl4, Adck5, Adgrl1, Aff4, Agpat3, Akt3, Aldh1a3, Amph, Arg1, Arhgap24, Arhgef11, Arhgef18, Art3, Atg101, AW146154, Bcl2l2, Bend7, Bicral, Bmi1, Brd8dc, Btbd8, Cacna1d, Cacna1e, Ccdc181,
Ccl21a, Cd79b, Cdk5r1, Cep97, Cerkl, Cfap210, Cgas, Chaf1a, Chi3l1, Cldn4, Cldn7, Clu, Cmtm8, Cnga3, Col17a1, Cox4i2, Crbn, Creb1, Ctsh, Ctsz, Cttnbp2, Cxcl14, Dach1, Depdc7, Dhx32,
Dido1, Dkk3, Dlg3, Eci2, Eda2r, Edem3, Edn3, Efemp1, Efhd1, Efna1, Ehbp1, Elavl2, Ell3, Elp6, Eno3, Exoc2, Fam185a, Fam187b, Fam20c, Fanca, Far2, Fbn1, Fbn2, Fbxo40, Fktn,
Fmn1, Foxj3, Frk, Frrs1, Fut8, Fxyd5, Garem1, Gdf11, Gja8, Gm13002, Gm3650, Gm43720, Gm527, Gm6882, Grem1, Gsap, Gstm6, Gstt1, Gulp1, Hectd2, Heyl, Hmbox1, Hoxa4, Hrc, Hykk,
Ifnlr1, Il6ra, Insr, Kcnk1, Klhdc10, Krt5, Lmbr1, Lmbrd2, Lrig1, Lrrc8b, Lrrc8d, Lyrm1, Lysmd2, Map2, Map3k7, Map3k9, Marchf9, Mast2, Mdga1, Mef2c, Mest, Mex3a, Mfsd2b, Mgp, Mgrn1,
Mmgt2, Mmp17, Mrps5, Mvd, Myl7, Ncoa7, Nectin4, Nemp2, Ninl, Nipal3, Nlrp5, Notch3, Npdc1, Nucb2, Nup62cl, Nupr1, Pard3, Pard6b, Parm1, Parp4, Pdcd7, Pdgfrl, Pdik1l, Pdlim3, Pdlim4,
Pex6, Phka2, Phlpp2, Pip5kl1, Pkd2l2, Pla2g7, Plat, Polr3d, Pou2af3, Pou4f1, Ppp1r14c, Ppp3cc, Prdm4, Pkd2, Prom2, Pgf, Pvr, Pygm, Rab29, Rab40b, Rab6b, Rasef, Rbpj, Rgs7bp, Rhou,
Rhov, Rnf121, RP24-502D8.3, Rpl5, Rtn4, Scai, Scn1a, Scpep1, Tdh, Sema3a, Sema4d, Serinc5, Sfmbt2, Sgms2, Sh2b3, Sh2d4a, Shisa4, Shld1, Slc16a1, Slc25a20, Slc25a48, Slc37a4, Slc4a4, Slc52a2, Slc7a11,
Smad1, Smad4, Smo, Sorbs2, Specc1, Spef1, Src, Srgap1, Sspn, St3gal1, St3gal3, St3gal4, Synrg, Tab3, Tacstd2, Tbc1d1, Tfap2a, Tfpi, Tlcd4, Tmcc1, Tmem108, Tmem132e, Tmem141, Tmem154, Tmem98,
Tox3, Trim3, Trim56, Trit1, Trpc7, Tspo, Ttc19, Ttc38, Usp2, Usp46, Usp53, Wdr25, Wnk2, Xk, Yipf1, Zbtb2, Zbtb43, Zfp105, Zfp647, Zfp750, Zfp87, Zfp952, Zkscan2, Zmat4, Zzz3
